Organism: Homo sapiens
Source: Harmonizome dataset CMAP Signatures of Differentially Expressed Genes for Small Molecules
Set type: small molecule perturbation
Association: gene-small molecule associations by differential expression of gene following small molecule perturbation
Measurement: gene expression by microarray

Increased expression (98):
ABCB6 ABCC1 ABHD4 ADAM17 ADAP1 ADCY7 AKAP17A AKR1C1 AKR1C2 AKR1C3 ANKZF1 ATF3 BAIAP2 CBR3 CC2D1A CHAC1 CHKB CLCF1 COA1 CYP1A1 CYP3A4 CYP4F11 DDIT3 DDIT4 DIP2C
DNAJB1 DNAJB4 DUSP1 DUSP5 ETS2 FECH FKBP10 FLJ22184 FOSL1 FOSL2 GADD45A GCLC GCLM GLS GPX2 GRIK5 HLA-J HLCS HMOX1 HSPA1A HSPA6 INHBE IPO9 ITGB1 KBTBD11
KCTD13 LPIN1 LPXN LRIF1 LRP5 LRP8 MAFG MBD1 MIR22HG MMP19 MPP3 N4BP2L2 NEAT1 NRCAM OSGIN1 P2RY6 PDCD6 PELO PHC3 PIK3CD PIP5K1A PPP3R1 PTCH1 PTPN21 RAD54L2
RGCC RHOQ RIT1 ROM1 RPAIN SEMA4D SH3BP2 SLC1A4 SLC7A11 SMAD3 SQSTM1 SREBF2 SRRM2 ST3GAL5 TPST2 TRIB3 TRIM16 TRIO TSKU TXNRD1 UNKL VEGFA ZNF79

Decreased expression (97):
AHR, AKAP12, ARID5B, ARMCX1, ATP11B, B3GNT1, BAMBI, BEX4, BIK, BMP4, BRINP3, C1GALT1, CAV1, CCDC28A, CHST10, CILK1, CYP26A1, DDX43, DHX57, DNAJC12, DNAJC22, DYNC2H1, EFNA3, ELOVL4, FASTKD1,
FMO4, FUZ, GCHFR, GHR, GLCE, GSTM2, HOXA5, HOXC11, HOXC13, HOXC6, HSPBAP1, IL10RB, INAVA, IRF6, JUNB, KCTD20, KIF3A, KIFAP3, LCP1, LIMA1, LMCD1, LY6G5C, MAGEH1, MANSC1, MATCAP2,
MEIS1, METTL25B, MINDY1, NPY1R, NPY5R, NUP62CL, P2RY2, PCTP, PELI1, PHC1, PKIA, PLEK2, POGLUT2, PPP1R13L, PPP1R3C, PRR15L, PRSS8, RAB8B, RAMP1, RGS16, RLN2, RWDD3, SALL2, SGK1, SLC29A3,
SLC2A10, SLC46A3, SLC6A14, SMPDL3A, SOAT1, SPATA7, STARD13, SULT2B1, SYT17, TANC2, TCEAL1, TESK2, TMEM168, TRIM5, VAMP4, VAV3, VPS54, WDR19, XYLT2, ZBTB25, ZBTB39, ZNF639

Gene set: 5182598-976
